3d IBU
Rattus norvegicus, Enrichr library TG GATES 2020

Set type: genes differentially expressed in rat or human cells and tissues after a compound
Resource: https://toxico.nibiohn.go.jp/english/

Genes (231):
Slc1a6, Aldh1a1, Dipk2a, Erg28, Cyp2d4, Tceal1, Foxp1, Rnpepl1, Rhpn2, Klkb1, Ech1, Idua, Ccl21, Lurap1l, Slc25a25, C8h11orf65, Plbd1, Sh3bp5, Gfra3, LOC102553917, Ift25, Serpina3n, Orm1, Inhba, Tfr2,
Snapc5, Otub2, Arrdc3, Crem, R3hdm2, Slc38a7, Il1rn, Pla1a, Abcc2, Gas6, Herpud1, Klhl24, Pcolce, Agxt2, Slc6a6, Apoa4, Fbxo46, Pabpc4, Hdgf, Spink1, Ca8, Eprs1, Fads2, Phlda3, Nrep,
Tsku, Thbd, Stac3, G6pc2, Ppia, Slc16a13, Pde4b, LOC501038, Hamp, Rilpl2, Nr0b2, Ggcx, Il1rap, LOC102549942, Poc1b, Slc13a4, Lrp3, LOC102549203, Rapgef5, Tmed3, Nprl2, Cyfip2, Tuba4a, Pklr, Cxcl1,
H6pd, Extl1, Trib3, Scap, Gucd1, Nr1d2, Fnip2, Phtf2, Papss2, AY036118, Ehhadh, Lbp, Cyp4a1, Ninj2, Mpzl2, Fabp7, Slc9b2, Lcn2, Vim, Nr1d1, Nupr1, Mesd, Rhoc, Gpt, Ackr3, Efna1,
Lyplal1, Csrp1, Cyp4f17, C4bpa, Polg2, Ugt2b34l1, Klrg1, Acat1, Cldn10, Slco1a6, Ctsd, Onecut2, Mtmr7, Insig2, Rtn4, Adh4, Ugt2b34, Caprin2, Ccnd1, Bcl2l11, Akr1c1, ALDR5, Spag9, Cav2, Inhbe,
Lgals2, Eci1, Meox2, Prr5, Il6st, Cyp2t1, Ifnar2, Enc1, Rab30, Gulo, Evi5, Rasgef1b, Prelid2, Rell1, C4bpb, Tcea3, Flcn, Mterf2, Gstt3, Icoslg, Sptssa, Hsd11b2, Fabp4, Tsc22d1, Sh3bgr,
Plin2, P2ry2, Plekhb1, Serbp1, Agpat3, Hyls1, Decr1, Vnn1, Gas5, Xpa, Cnot6l, LOC102549726, Ltc4s, Acsm5, G0s2, Tyw1, Junb, Elovl6, Serpina7, Rgs16, Slc39a4, Vps36, Proser2, Lztfl1, Mt2,
Nat8, Wfdc21, Gnpda1, Mab21l3, Igfbp1, Dusp6, Adora2b, Stat3, Plk2, Atg16l2, Retsat, Kng2, Il6r, Pla2g12a, Plau, Akip1, Pla2g2a, Jam2, Tkfc, Zfas1, Cib2, Rab10, Prxl2b, Olr59, Pmm1,
Mup4l1, Dcn, Klf4, Rcan1, Igfbp2, Sh3glb1, Dact1, Egr1, Rnf128, Fga, Jak3, Cars1, Slc27a2, Aig1, Klf6, Dusp1, Bhlhe40, Itgb1, Hyi, Scn1b, Csgalnact1, Acaca, Fgl1, Plxnb1, Dsc2,
Cry1, Mbnl2, Ip6k2, Ddhd2, Vwf
